# BRD-K24564544_AT-CSC-07 BRD-K33720404_PC3_24.0_h_10.0_um

Organism: Homo sapiens
Source: Harmonizome dataset LINCS L1000 CMAP Signatures of Differentially Expressed Genes for Small Molecules
Set type: small molecule perturbation
Association: gene-small molecule associations by differential expression of gene following small molecule perturbation
Measurement: gene expression by L1000 assay

Increased expression (42):
1060P11.3 AARS1 AREG ARHGEF2 ASS1 CADM1 CCL4 CD9 CDK14 CEMIP CTH DDIT4 EPAS1 FBN2 FEZ1 FST GADD45A GFPT1 HLA-DQA1 HMOX1 IFI27 IGFBP3 IL1B IL1R1 JAG1
LAMB3 LGALS4 MFAP5 PDGFA PHGDH PKIG PTN PTPN12 SEL1L3 SEMA3C SERPINI1 SLC7A11 SLC7A5 SQSTM1 TRIB3 UPP1 VGLL4

Decreased expression (29):
PLBD1, ANP32A, CDC25A, TMEM97, DTL, PLK1, CCNA2, HOXC6, NR2F2, ALDH1A1, TSPAN13, RFC5, POLE2, TRIB2, RHOBTB3, CYP4B1, ATAD2, ANK3, DKK1, G3BP1, DPYD, AK4, PRDX2, CCNF, FABP5,
TGFB1, LMNB1, SLC16A3, KIF20A
